Gene list: CRCGN015_MCF10A.TP53.M_24H:M13
Species: Homo sapiens
Database: Harmonizome dataset Carcinogenome Chemical Perturbation Carcinogenicity Signatures
Description: 1,2-dichloroethane 96.8 um perturbation at 24 h in MCF10A.TP53.M (Carcinogenome)
Set type: small molecule perturbation
Association: gene-small molecule perturbation associations by differential expression of gene following small molecule perturbation
Measurement: gene expression by L1000 assay

Increased expression (33):
PPARG, SLC37A4, MCOLN1, ADGRE5, SSBP2, SPAG4, ABHD6, CDCA4, VAV3, DCUN1D4, NFATC3, TSPAN6, DNASE1L3, CASP7, TATDN2, ZNF143, MRC1, CTSW, AAR2, LOC102724594, SCAND1, UBE2E3, CCL13, PLAC8, NOP14,
NUS1, ZNF266, TACC3, MAEA, LYRM2, CCL14, CLASRP, AKAP8

Decreased expression (68):
- WASHC4 (WASH complex subunit 4)
- PCNA (proliferating cell nuclear antigen)
- C1QBP (complement C1q binding protein)
- LYPLA1 (lysophospholipase 1)
- RNF167 (ring finger protein 167)
- SGK1 (serum/glucocorticoid regulated kinase 1)
- CD58 (CD58 molecule)
- BID (BH3 interacting domain death agonist)
- PANK2 (pantothenate kinase 2)
- MTERF3 (mitochondrial transcription termination factor 3)
- XPNPEP1 (X-prolyl aminopeptidase 1)
- CACNA2D3 (calcium voltage-gated channel auxiliary subunit alpha2delta 3)
- ACAA1 (acetyl-CoA acyltransferase 1)
- MEGF8 (multiple EGF like domains 8)
- GAPDHS (glyceraldehyde-3-phosphate dehydrogenase, spermatogenic)
- RNF24 (ring finger protein 24)
- TEX14 (testis expressed 14, intercellular bridge forming factor)
- IDH3B (isocitrate dehydrogenase (NAD(+)) 3 non-catalytic subunit beta)
- FAIM (Fas apoptotic inhibitory molecule)
- TMEM120B (transmembrane protein 120B)
- LZTS3 (leucine zipper tumor suppressor family member 3)
- CRNKL1 (crooked neck pre-mRNA splicing factor 1)
- PYCARD (PYD and CARD domain containing)
- PLA2G4B (phospholipase A2 group IVB)
- SLC22A8 (solute carrier family 22 member 8)
- TBK1 (TANK binding kinase 1)
- ZNF667 (zinc finger protein 667)
- RB1CC1 (RB1 inducible coiled-coil 1)
- EHD3 (EH domain containing 3)
- GDF7 (growth differentiation factor 7)
- RPAP2 (RNA polymerase II associated protein 2)
- ALOX12 (arachidonate 12-lipoxygenase, 12S type)
- PPIC (peptidylprolyl isomerase C)
- CDS2 (CDP-diacylglycerol synthase 2)
- TGFB1I1 (transforming growth factor beta 1 induced transcript 1)
- ZNF133 (zinc finger protein 133)
- CEP83 (centrosomal protein 83)
- OPRK1 (opioid receptor kappa 1)
- RASSF2 (Ras association domain family member 2)
- KIAA1614 (KIAA1614)
- TNFSF4 (TNF superfamily member 4)
- ERLIN2 (ER lipid raft associated 2)
- TRPV6 (transient receptor potential cation channel subfamily V member 6)
- CD79B (CD79b molecule)
- CNPY4 (canopy FGF signaling regulator 4)
- CLCNKB (chloride voltage-gated channel Kb)
- MMP26 (matrix metallopeptidase 26)
- IGF2BP3 (insulin like growth factor 2 mRNA binding protein 3)
- SLC44A1 (solute carrier family 44 member 1)
- UPK1A (uroplakin 1A)
- PAMR1 (peptidase domain containing associated with muscle regeneration 1)
- ITPA (inosine triphosphatase)
- ARSJ (arylsulfatase family member J)
- MAP6D1 (MAP6 domain containing 1)
- SCPEP1 (serine carboxypeptidase 1)
- LHPP (phospholysine phosphohistidine inorganic pyrophosphate phosphatase)
- ZNF862 (zinc finger protein 862)
- VPS16 (VPS16 core subunit of CORVET and HOPS complexes)
- MYF5 (myogenic factor 5)
- BDKRB1 (bradykinin receptor B1)
- KCND2 (potassium voltage-gated channel subfamily D member 2)
- SLC22A6 (solute carrier family 22 member 6)
- SMARCD3 (SWI/SNF related BAF chromatin remodeling complex subunit D3)
- CALHM2 (calcium homeostasis modulator family member 2)
- TRIM22 (tripartite motif containing 22)
- CKAP4 (cytoskeleton associated protein 4)
- SEC23B (SEC23 homolog B, COPII component)
- KIF3C (kinesin family member 3C)
